Organism: Mus musculus
Source: Enrichr library RNAseq Automatic GEO Signatures Mouse
Set type: genes differentially expressed between conditions of a GEO RNA-seq study

Up-regulated or higher (250):
Kank2, Mospd3, Engase, Pif1, Cfb, Dnaja4, Nle1, Spi1, Clstn3, Asb6, Baiap2, Tubb4b, Zdhhc7, Pou2af1, Rab43, Map1s, Trpc2, Gm28374, Ca15, Gm13169, Zfpm1, Hsdl1, Gpc5, Wdr62, Slc25a22,
Dhx58, Ddx54, Myo7a, Metrn, Brpf3, Fzr1, Abcb9, Kcnip3, Ctu2, Rnf25, Rnd2, Zfp276, Faap100, Dhrsx, B4galnt4, Sox13, Necap2, BC022687, Mrps34, Map1a, Sh2d2a, Adprs, Polr3h, Mepce, Smarca5-ps,
Egln2, Rbm38, Gm10132, Ncor2, Ints5, Rps12-ps16, Tox2, Tspan4, Gimap5, Ccdc86, Sit1, Katnb1, Pwwp2b, Orai1, Ighmbp2, Pwwp4b, Sh3gl1, Gm6430, Ptk7, Msra, Map2k2, Dcakd, Ppp1r16a, Ccar2, Ap2s1,
Unc5a, Ogfod2, NAT6, Ak8, Abhd8, Cbx2, Lax1, Cry2, Mettl27, Gm7332, Ppp1r37, Tas1r3, Slc16a5, Incenp, Sart1, Scly, Spta1, Gm20474, Grwd1, Gm10250, Sh3glb2, Rnf40, Znhit2, St14, Gm13146,
St6galnac4, Amdhd2, Nckap5l, Tubb3, Pomgnt2, Mllt1, B3gnt2, Homer3, 4933408J17Rik, Tns2, Ccdc85b, Tmem265, Abcb8, Dtx1, Gm20458, Klc4, Rpl3-ps1, Zfp771, Gm7129, Mettl13, Wbp1, Gm14648, Dusp9, Aldh1b1, Tatdn2,
Vipr2, Irf7, Adrm1, Socs3, Gna11, Nubp1, Heyl, Drc5, Fam222b, Sprtn, Tnk2, Sstr2, Neurl1b, Chtf18, Hspbp1, Apol7e, Xrcc3, Ints15, Apoe, Tomm40, Arl5c, Cuedc1, Rasl2-9, Sppl2b, Cep131,
Isyna1, Plekhg5, Tle3, Vps37c, Gnl1, Chaf1a, Emc10, Gm7367, Prag1, Dusp7, Tamalin, Cdc20, Eif4a-ps4, Fgfrl1, Gtf3c5, Tmem115, Gipc1, Mdfi, Gm525, Sema4c, Stk11, Rabl2, E2f2, Tnfrsf21, Ssbp4,
Gm28036, Gm20521, Pprc1, Pkmyt1, Ercc2, Kti12, Srf, Dnttip1, Zswim1, Btbd6, Ubxn6, Pgls, Man1c1, Syvn1, Gm16216, Armc7, Dusp10, Pakap, Alpk3, Xrcc1, Actr5, Ephb6, Adamtsl2, Upf1, Tead3,
Ncoa4-ps, Cdt1, Phc2, Bysl, Map3k11, Podnl1, Art1, Mapk8ip1, Gm10110, Hmgcs2, Naxd, Scrib, Nrgn, Zfp574, S1pr4, Zfp768, Fgd5, Gm12960, Pelo, Pld3, Gm10193, Vdac3-ps1, Rpia, Hip1r, Smtn,
Tmem191, Zswim4, Gpatch3, Dus3l, Miga2, Gm14519, Ahcyl, Tesk1, Scap, Get4, Pgap3, Ddx56, Sema6c, Taf1c, Zfp64, Tgfb3, F2rl3, Ager, Wnk2, H2az2, Ubash3a, Kctd2, Mif-ps, Gm11824, Slc25a39

Down-regulated or lower (250):
2510009E07Rik, 9030619P08Rik, 9930111J21Rik2, Acvrl1, AI987944, Ak4, Alcam, Amz1, Antxr2, Apln, Arhgap15, Arhgap5, Arrb1, Arrdc3, Asah1, Atp11b, B3gnt7, BC028528, Bend5, Bhlhe40, Bnip3, Bnip3l, Brwd3, Btbd3, Calhm2,
Ccnh, Cd300lb, Cd37, Cd48, Cd5, Cd72, Cd84, Cdh17, Cdkn1a, Cep15, Cep170, Ciart, Clcn3, Clnk, Cpeb2, Crtac1, Csf2rb, Ctf2, Ctla4, Cyp4f18, Cyria, Cyrib, Cysltr1, Ddx25, Degs1,
Dennd4b, Dynlt2b, Dyrk4, Eeig1, Egln1, Egln3, Enthd1, Ero1a, Evi2, Evi2a, Evi2b, Fcgr2b, Ffar2, Fgd2, Filip1l, Flnb, Frrs1l, Galnt11, Galnt7, Gapt, Gas7, Gcnt1, Gm10108, Gm10163, Gm10182,
Gm10273, Gm10476, Gm11992, GM21958, Gm43960, Gm45038, Gm8935, Gm9790, Gng12, Gng2, Gpcpd1, Gpd2, Gpr141, Gpr174, Gpr34, Gpr55, Gramd2b, Grk3, Gusb, Hdac10, Hilpda, Hk2, Ifi203, Ifi209, Ikzf2,
Il12rb2, Il7r, Inpp4b, Irf5, Itgad, Itgav, Kcne3, Kdm7a, Kif3b, Klf4, Klf6, Klhdc1, Lbh, Lims1, Lpin1, Ltb4r1, Manba, Map2k1, Map3k8, Mboat2, Mcoln3, Mndal, Ms4a6b, Mycl, Nampt,
Nckap1l, Nek1, Neurl3, Nfam1, Nod2, Nudt7, Nxpe3, Osbpl8, P2ry10, P2ry13, P4ha1, Pdcd1, Pdxk, Pfkp, Pgk1-rs7, Phf11b, Pira2, Piwil2, Piwil4, Pkp2, Pla2g15, Plau, Pld4, Plek, Plekha6,
Plod2, Pmaip1, Ppbp, Prcp, Prdm1, Prelid3a, Prorsd1, Prune2, Psg17, Ptgr2, Pwwp4a, Rab32, Rab39a, Ralb, Rasgrp1, Relt, Rexo5, Rgs11, Rgs18, Rnf128, Robo1, Rorb, Rps27a-ps3, Rsbn1l, Samsn1,
Samtor, Scd1, Sla, Sgk3, Siglecg, Sirpa, Slamf6, Slc16a3, Slc16a7, Slc22a15, Slc25a36, Slc25a37, Slc28a2, Slc2a1, Slc2a3, Slc30a9, Slc45a3, Slc4a7, Slc9a9, Slx1b, Smtnl2, Snx10, Snx20, Spire1, Sppl2a,
Spry2, Srgn, St8sia4, Stap1, Stc1, Stim2, Stk17b, Rp2, Stx7, Stxbp6, Syt14, Tasl, Tespa1, Tet2, Tiparp, Tlr9, Tm6sf1, Tmem45a, Tmem51, Tmem71, Tmtc2, Tnfrsf13b, Tnfsf8, Tpd52, Trgc3,
Trgv4, Trim66, Trpa1, Tubb6, Ugt1a7c, Vldlr, Vps35, Washc4, Zfp1008, Zfp182, Zfp268, Zfp54, Zfp595, Zfp654, Zfp729a, Zfp729b, Zfp809, Zfp831, Zfp943, Zfp950, Zfp953, Zfp960, Zfp968-ps, Zfp984, Zfp992

Gene set: Pu T-Lineage Indirect Repression GSE65344 1
Study: GSE65344
